# CRCGN014_HEPG2_3H:P11

Organism: Homo sapiens
Source: Harmonizome dataset Carcinogenome Chemical Perturbation Carcinogenicity Signatures
Set type: small molecule perturbation
Association: gene-small molecule perturbation associations by differential expression of gene following small molecule perturbation
Measurement: gene expression by L1000 assay

erythrosine 40.0 um perturbation at 3 h in HEPG2 (Carcinogenome)

Increased expression (11):
- MAP7 (microtubule associated protein 7)
- ST3GAL5 (ST3 beta-galactoside alpha-2,3-sialyltransferase 5)
- HERC6 (HECT and RLD domain containing E3 ubiquitin protein ligase family member 6)
- ADRB2 (adrenoceptor beta 2)
- MLLT11 (MLLT11 transcription factor 7 cofactor)
- CHN1 (chimerin 1)
- PPARG (peroxisome proliferator activated receptor gamma)
- SORBS3 (sorbin and SH3 domain containing 3)
- CEMIP2 (cell migration inducing hyaluronidase 2)
- UFM1 (ubiquitin fold modifier 1)
- NUP133 (nucleoporin 133)

Decreased expression (10):
- MAPK13 (mitogen-activated protein kinase 13)
- IARS2 (isoleucyl-tRNA synthetase 2, mitochondrial)
- LAP3 (leucine aminopeptidase 3)
- ADI1 (acireductone dioxygenase 1)
- TUBB6 (tubulin beta 6 class V)
- CCNB2 (cyclin B2)
- LDHD (lactate dehydrogenase D)
- CNTFR (ciliary neurotrophic factor receptor)
- CCNB1 (cyclin B1)
- NGRN (neugrin, neurite outgrowth associated)
